Gene list: SAYSD1
Species: Homo sapiens
Database: Harmonizome dataset CM4AI KOLF21J CRISPRi Gene Perturbation Atlas
Description: SAYSVFN motif domain containing 1.  (NCBI Entrez Gene Database, 55776)
Set type: gene perturbation
Association: gene-gene perturbation associations by differential expression of gene A following perturbation of gene B
Measurement: gene expression by RNA-seq

Increased expression (319):
RASA4B, S100A14, SMIM41, HSPA1L, TSLIG3C, SERPIND1, ANPEP, CARD6, ADAM20, MAP3K19, WFDC8, SPATA20, TRIM17, SLC16A6, PPP1R14C, LYL1, OSR2, GPR12, MYF6, F10, SMIM45, ACE, APOB, TSHR, SLC49A3,
RGPD4, SLC45A1, HRH4, SPOCK2, MGAM2, UGT1A8, SRMS, FOXA2, DCAF4L1, CARD18, CX3CL1, VTN, SLC6A3, AKAP14, DNAJC5B, SERPINA10, SCN2B, SPAM1, NAPSA, LAX1, NANOS3, TNNI1, NOXO1, NOTUM, F7,
UBA7, ZNF324B, RHCG, PSCA, FABP12, ACVRL1, MISP, LRRC66, LRRC63, NT5E, B3GNT6, TRPC5OS, GSG1, NCKAP1L, AFM, GSTM2, PDE7B, BMP8B, LILRB3, LRG1, NEU4, FAM86B2, C19orf67, FCRL5, GPR21,
GPR22, ALPK2, REN, GALR2, CIMAP2, EPOP, CFAP65, GBP3, AVPR1A, ST6GALNAC1, CAPN3, ALX4, PNLIPRP2, APOBEC3H, NHLH1, FOXC1, DOK7, OR52E5, GPR37L1, DNAI7, CLXN, CIROZ, LOC122526780, SPAAR, C20orf204,
TMEM238L, SMIM43, SMIM31, SERTM2, EZHIP, CFAP299, FNDC11, GARIN1A, DUSP29, JAML, HTR3E, SYT15, TMEM236, SP140, CIMIP2B, CHRD, TNFRSF19, TEX101, ZBTB16, PCDHB11, TLE6, PRB4, PTTG2, LBHD1, P2RY6,
OVGP1, NPIPB9, ZNF575, SOAT2, IL16, PCDHGC3, PNPLA1, LRRC73, FRK, SAMD15, IL1R1, SBSN, S100G, C1QTNF1, C1QL2, MYH13, TLR5, SLCO1B3, CBFA2T3, ASTL, TRIM29, C11orf16, KLK5, FOSB, HSF5,
TEX11, SLC31A2, HP, MAPK15, PLGLB1, CTXN2, PXT1, FUT3, ADGRF5, SLCO2B1, AMER2, POU3F2, NUTM2B, HLA-DOB, FBXO47, PLA1A, NPIPB15, CLEC4C, SERINC4, EFCAB3, CXCR6, CALHM1, NOX3, WFDC1, TMEM61,
CYP1A2, CYS1, MAN2A2, ART1, KRT3, EBF4, GAL3ST2, AGXT2, TMEM139, PCDHGA7, ENTPD2, TRIM50, LCN2, SPEF1, RAC2, LEP, LHX2, CCR10, ADGRD1, ATP10B, ISLR2, LKAAEAR1, VPREB3, DAPL1, GSTA1,
LHX1, ARID5A, OR52N1, GOLGA8J, KLLN, HMX2, ETV3L, MEIS1, ZNF804A, TPSAB1, CLEC1A, CD27, GPD1, ABCB1, TRAM1L1, CFAP61, KCNH4, ZGLP1, COL12A1, ANGPTL3, KCNK13, TRPM2, VCAM1, SGMS2, SNTN,
PLD1, C2CD2L, NOS2, MAP1LC3B2, KANK3, ZNF713, CMKLR2, SMIM30, SCAMP1, FAM124A, FBLN2, BZW1, PRMT9, IRF1, CLIC1, CRB3, SLC12A5, PROKR2, ARHGEF4, BRI3, H2AC14, DNAL1, SEPTIN10, PARD6A, MYO9A,
SGSM1, NPIPA2, STAR, RASA1, PPIP5K2, TMEM51, PCDHA6, BCL2L11, MYO7A, RNF128, SKAP1, SULT1A2, BRICD5, SCIMP, ASNS, ZNF225, RNF170, IMPACT, CCNY, TADA1, MALRD1, CBFA2T2, OSGEPL1, METTL13, STARD3NL,
FAM169A, SUPT7L, SETX, CXCL1, GMFG, FOXP2, RBBP4, HDAC9, KCNE2, SEC63, PSMD1, TOP3A, NALF2, FBLL1, CLMP, FIS1, PIP5K1C, MVK, ZNF461, RALGAPA2, KDM5A, RMND1, R3HDM1, PRRG1, MBD5,
ALDOA, ADH5, ARHGAP12, PCMTD2, PTGFRN, CUL3, DTD2, ZNF786, RAD21, PLSCR3, RNF19B, OSBP, NOSTRIN, ANTXR1, NOC4L, BIRC2, PALM3, WDR11, ARL15

Decreased expression (156):
DHX58, ATP7A, SPAG1, NPIPA5, RPL10, DRAM1, SWSAP1, TAF9, SOWAHD, RAD21L1, DCLK3, SMIM24, SH2D4B, ENKUR, MLANA, CYP11A1, LIMK1, PKD1L1, CARD14, TMEM79, RPL23, SCIN, GRM6, ZFP36, PROZ,
ADAMTS3, ACSL6, ZNF221, RPS21-DT, CD247, XIRP2, ZNF750, ANKRD53, SLC17A6, ALX1, TNNC1, MUSTN1, SPDYE1, SIK2, CALB2, FNDC4, PIGA, ZNF629, GON7, PITPNM3, SCLY, RPL15, SYAP1, RPL22L1, PLPPR2,
ATP2A3, PDE2A, CCDC63, DIRAS1, EPHA8, RPLP2, PPIE, FEZF1, EIF4E, FBF1, SLC39A3, WIF1, HYDIN, RPL18, ZFP69B, HLA-DQB1, GPX8, FANCA, RPL28, ABCF1, KIF23, ACP1, COL4A4, JAKMIP1, CRYBB1,
GARIN5A, RPS6, EEF1A1, ABHD8, ADAMTS7, PSMA5, ZC3H7B, TANC2, IGFLR1, NHP2, PELI3, ANGPTL4, KLRD1, RPS12, RBSN, CEP19, CPTP, KRI1, WBP11, DCTD, PDLIM4, CHD9NB, PPP2R2B, VPS29, ECSIT,
LTAP1, TMEM219, SARDH, RNF123, PRKCB, SHC1, RPL6, GIPC1, RPS9, PSMA7, MBTD1, SAP30, ARFRP1, EIF4EBP1, UNC5D, RPS27A, BRWD1, ORC6, ZGRF1, RPL23A, RFTN1, DUSP12, RPS23, ATP6V1B2, SPIN2B,
CDC27, RPP40, FDFT1, RAB3D, SRCAP, HOMER2, REST, SHMT2, CLDN10, UBA52, SLC35B1, SRD5A1, EIF4A3, KCNAB1, RPS18, RPL18A, ACTRT3, USP34, FABP6, DIPK1A, RABGAP1L, CACFD1, SH2D3C, PRPF40A, ABHD18,
PAF1, HRH2, GLRX2, SOD1, RPL12, RPL30
